Organism: Homo sapiens
Source: Harmonizome dataset Carcinogenome Chemical Perturbation Carcinogenicity Signatures
Set type: small molecule perturbation
Association: gene-small molecule perturbation associations by differential expression of gene following small molecule perturbation
Measurement: gene expression by L1000 assay

Increased expression (17):
CHN1 METRN ATP11B INPP4B FPGS EPN2 SCRN1 ABHD6 XPNPEP1 TIMM17B RELB CHAC1 DNMT3A RNPS1 MELK SUSD5 FSD1

Decreased expression (16):
TM9SF3, EZH2, PRPF4, HSPA8, LYPLA1, ALDH1A1, EPCAM, PSMD10, JMJD6, TEX10, NCALD, PROM1, EIF3L, PRH1, TBC1D31, ATG4A

Set: CRCGN015_HEPG2_48H:B03
DMSO perturbation at 48 h in HEPG2 (Carcinogenome)
